Gene set: CPD002 MCF7 6H-meclocycline sulfosalicylate-10.0
Species: Homo sapiens
Database: Enrichr library LINCS L1000 Chem Pert
Set type: genes differentially expressed after treatment with a drug or compound
Resource: https://clue.io/

Up-regulated or higher (38):
- ACKR4 (atypical chemokine receptor 4)
- ACTL7A (actin like 7A)
- ADAMTS8 (ADAM metallopeptidase with thrombospondin type 1 motif 8)
- ADCK2 (aarF domain containing kinase 2)
- ADCY2 (adenylate cyclase 2)
- ADCYAP1 (adenylate cyclase activating polypeptide 1)
- APOA1 (apolipoprotein A1)
- APOC4 (apolipoprotein C4)
- APOE (apolipoprotein E)
- ARHGAP35 (Rho GTPase activating protein 35)
- ASGR2 (asialoglycoprotein receptor 2)
- ASH1L (ASH1 like histone lysine methyltransferase)
- BMP15 (bone morphogenetic protein 15)
- BRCA2 (BRCA2 DNA repair associated)
- CALU (calumenin)
- CAT (catalase)
- CDK16 (cyclin dependent kinase 16)
- CFH (complement factor H)
- COCH (cochlin)
- CRB1 (crumbs cell polarity complex component 1)
- DHX38 (DEAH-box helicase 38)
- DR1 (down-regulator of transcription 1)
- FGA (fibrinogen alpha chain)
- GRB10 (growth factor receptor bound protein 10)
- GRID2 (glutamate ionotropic receptor delta type subunit 2)
- HTR3A (5-hydroxytryptamine receptor 3A)
- IL17RC (interleukin 17 receptor C)
- NOX4 (NADPH oxidase 4)
- NOX5 (NADPH oxidase 5)
- NRG1 (neuregulin 1)
- NSUN6 (NOP2/Sun RNA methyltransferase 6)
- OGDH (oxoglutarate dehydrogenase)
- POU3F2 (POU class 3 homeobox 2)
- PTPRC (protein tyrosine phosphatase receptor type C)
- RPS16 (ribosomal protein S16)
- SERPINE1 (serpin family E member 1)
- TMEM50A (transmembrane protein 50A)
- ZBTB35 (zinc finger and BTB domain containing 35)

Down-regulated or lower (46):
- APLNR (apelin receptor)
- APRT (adenine phosphoribosyltransferase)
- ARMH3 (armadillo like helical domain containing 3)
- ATRAID (all-trans retinoic acid induced differentiation factor)
- B3GALT2 (beta-1,3-galactosyltransferase 2)
- BTK (Bruton tyrosine kinase)
- CAP2 (cyclase associated actin cytoskeleton regulatory protein 2)
- CAPZB (capping actin protein of muscle Z-line subunit beta)
- CBX8 (chromobox 8)
- CCDC85B (coiled-coil domain containing 85B)
- COTL1 (coactosin like F-actin binding protein 1)
- CRYGB (crystallin gamma B)
- CRYGC (crystallin gamma C)
- DTNA (dystrobrevin alpha)
- EDAR (ectodysplasin A receptor)
- ELK1 (ETS transcription factor ELK1)
- FN1 (fibronectin 1)
- FUBP1 (far upstream element binding protein 1)
- HAVCR1 (hepatitis A virus cellular receptor 1)
- HDGFL3 (HDGF like 3)
- HNRNPDL (heterogeneous nuclear ribonucleoprotein D like)
- HSPA13 (heat shock protein family A (Hsp70) member 13)
- IMPG1 (interphotoreceptor matrix proteoglycan 1)
- INO80B (INO80 complex subunit B)
- KCNK7 (potassium two pore domain channel subfamily K member 7)
- LDB3 (LIM domain binding 3)
- NQO2 (N-ribosyldihydronicotinamide:quinone dehydrogenase 2)
- OLFML2B (olfactomedin like 2B)
- PCBD1 (pterin-4 alpha-carbinolamine dehydratase 1)
- PIN1 (peptidylprolyl cis/trans isomerase, NIMA-interacting 1)
- PLXNA1 (plexin A1)
- PODNL1 (podocan like 1)
- PRX (periaxin)
- SOX11 (SRY-box transcription factor 11)
- SPINK2 (serine peptidase inhibitor Kazal type 2)
- TLE1 (TLE family member 1, transcriptional corepressor)
- TNFRSF4 (TNF receptor superfamily member 4)
- ZNF783 (zinc finger protein 783)
- ZNF787 (zinc finger protein 787)
- ZNF79 (zinc finger protein 79)
- ZNHIT2 (zinc finger HIT-type containing 2)
- ZNHIT3 (zinc finger HIT-type containing 3)
- ZNHIT6 (zinc finger HIT-type containing 6)
- ZSCAN12 (zinc finger and SCAN domain containing 12)
- ZSCAN16 (zinc finger and SCAN domain containing 16)
- ZYX (zyxin)
